Organism: Homo sapiens
Source: Enrichr library Kinase Perturbations from GEO
Set type: genes differentially expressed after knockdown, knockout, mutation or overexpression of the named gene
Resource: http://www.ncbi.nlm.nih.gov/geo/

Up-regulated or higher (300):
F3, SRSF6, TES, SAMD9L, PARD6B, POLR3D, EPHX2, HSD3B7, SIRT7, UBA3, HEG1, HBP1, CDKN2A, USP22, APMAP, H6PD, PLS1, CDH17, DNAJC5, IGF2BP2, ARFGEF1, CUL1, JAG1, RPL13A, IL33,
LEPROT, TGIF1, RHPN2, FEZ2, CHN2, ABCB1, BICC1, DNAAF9, PEX7, PFDN1, RPS14, RPL23, RPL12, SPRYD4, USP31, ABCG2, TNS4, FAM91A1, RAP2C, NUDT16L1, CSNK1G3, B4GALT6, ROCK2, DUSP11, NONO,
CDK4, PIM1, MED30, RILPL2, C6orf141, FOXA1, RPS11, GLIS2, DPYSL3, MAPRE1, PTPRE, GABARAPL1, ZNF559-ZNF177, SLC25A24, MSLN, DUSP6, LGALS3BP, PHB2, NADK, RTF2, RPL19, ANKH, JPT1, PSME1, TCIM,
RNF128, ACTR3, RC3H1, AHR, PYGB, CTH, FASTKD5, PPIG, GCA, ACIN1, IDI1, PRMT2, LHFPL6, XPC, ITPRID2, RAB6A, WDR5, XTBD1, RGS19, RDM1, GNG12, ISCA2, SNRPB, TMEM176B, CATSPER2,
RIF1, IQCB1, B4GALT3, ENO3, CYP3A7, FBXW7, FKTN, GBA1, CTTNBP2NL, GSTO1, IRAK4, MAPK3, PXN, CTNNAL1, GSTM5, RIDA, OXR1, ASNS, RPL10, PALMD, STARD4, ARPC4, MMADHC, HERC3, PRKCD,
TUBB, SET, TSPAN8, CENPV, CLIC6, TIPE1, RPS6KA1, TIRAP, NECTIN3, SMARCA1, MMP13, IFT122, SEMA4B, SEMA4A, AKR1A1, PLEK2, NDUFA9, ME1, TMTC2, ADAM9, PAIP2, STRBP, SEM1, AKR1B10, DDAH1,
MRPS15, GAPDH, SYTL2, GSTM3, GADD45A, NIPAL1, AVIL, PANK4, PLS3, FMNL2, VSTM5, SERPINB6, PALLD, IER5, C6orf62, CYSLTR1, GPX1, TPI1, RBBP7, DPM2, ARHGAP11A, GRAMD4, KBTBD2, NME4, CPSF3,
PRMT1, DNAJC8, FAM110C, BRK1, PALM2AKAP2, ABCC4, ZNF770, TFF2, PRDX5, BLOC1S6, SLC35E3, RAB7A, GNAI2, PIGP, ZFP36L1, BASP1, MTMR11, PKN2, ATG16L1, EIF2S2, TPD52, MATN2, EOGT, KIFC3, EEPD1,
SNRNP27, IER3, HEATR5A, NPDC1, ANAPC2, CDCP1, SPINT2, RBMS1, TRAP1, RRP1B, PCBP1, PAOX, RNF152, COTL1, RTF1, SSNA1, CYB5A, CPNE1, SLC37A3, CDK9, LGALS4, ESF1, CAPRIN1, GSS, YTHDF1,
CCNDBP1, EIF4A1, FAM111A, TIGD2, CIAO1, STRN3, CPNE8, SP3, CDC42SE2, HPCAL1, MYO1A, PTPN9, PHF6, MACIR, VASN, HES1, DEPDC7, EPC2, C12orf57, SCARA3, PLAC8, YWHAZ, ZNF263, PHLDB2, CMAS,
HHEX, TRIM21, CAVIN2, ZFC3H1, FKBP4, NHERF1, RASSF6, MTAP, SERPINH1, ID2, KRTCAP3, PEX5, FLOT1, GJB4, FABP5, MED31, ZFYVE1, LIMD1, WSB1, BCL2L15, CNDP2, RAB10, LGALSL, DDIT4L, DRAM2,
CXCL2, TFAP4, NOP10, VWA5A, SPATA13, NOP2, CDKN2B, CAPNS1, RRAS, YBX3, PPDPF, FAH, TUFT1, CTSE, HCFC1R1, CD8A, ANXA4, MEX3A, GLYR1, MRPS33, MYC, FAM43A, STARD10, LLPH, GHITM

Down-regulated or lower (300):
ABCE1, ACOT7, ACSL3, AIMP1, AMFR, ANKRD1, ANKRD13A, ANKRD37, AP1M1, AP1S1, APRT, AQP5, ARL2BP, ARPC3, ATP10A, ATP13A1, ATP1B1, ATP1B3, ATP5F1A, ATP5MF, ATP5PB, ATP6AP2, ATP6V0D1, BAIAP2L1, BCAP29,
BCAP31, BLMH, BNIP3, C1orf174, C6orf89, CARD19, CCN1, CCNE2, CCT3, CCT6A, CD2BP2, CD81, CDC123, CDC50A, CDCA5, CENPN, CFDP1, CHCHD10, CIAPIN1, CKS2, CLCN3, CLN3, CMTM7, CNOT6, COMMD2,
COMMD3-BMI1, COPE, COX4I1, COX5A, COX6A1, COX7A2, COX7A2L, CPEB1, CRYZ, CS, CSNK2B, CSTB, CTSH, DDA1, DDHD2, DDIT4, DEGS1, DEK, DHPS, DNAJA1, DNAJA2, DNAJB1, DNAJB9, DNAJC3, DPAGT1,
DPH3, DYNC1LI2, EDC4, EI24, EIF1B, EIF2S3, EIF3A, EIF3B, EIF4EBP1, ELMOD2, EREG, ERGIC2, EXOC8, FAM114A1, FAM171A1, FAM241B, FBXL16, FBXO11, FNTA, FOXC1, FRA10AC1, GALNT12, GCLM, GOLGA7, GPHN,
GPX8, GTF2H5, GTF3A, H1-0, HACD1, HERPUD1, HSP90AA1, HSPA4L, HSPH1, ICAM1, IDH3A, IDH3G, IFT81, INSIG2, INSM1, KARS1, KCTD15, KDELR2, KDSR, KLHL2, KRT7, LAMTOR3, LAPTM4B, LDHA, LEPROTL1,
LGALS1, LGALS3, LHFPL2, LRP8, LSM4, MAGT1, MAK16, MAL2, MANF, MAP1S, MCFD2, MCRS1, MDH2, MED10, MEI4, METTL9, MKX, MLLT3, MMS22L, MRFAP1, MRPL48, MSRA, MTM1, MTMR6, NAA25,
NACA, NARS1, NAXD, NCBP1, NDFIP1, NDUFA1, NDUFA7, NDUFB11, NDUFB7, NDUFS8, NDUFV1, NFATC3, NIPAL3, NMT2, NOA1, NOB1, NRN1, NSD3, NT5C2, NUPR1, OAZ1, ODR4, OPTN, PAICS, PAQR3,
PBRM1, PCOLCE, PDCD11, PDCD4, PDGFA, PDIA5, PDZD8, PES1, PEX2, PFDN6, PFN2, PGAM5, PGS1, PIAS1, PIGG, PIK3CA, PINK1, PJA2, PLIN2, PMP22, POLD2, POLR1C, POLR2B, POLR2K, POLR3B,
POMP, PPARGC1A, PPP1R2, PPP1R21, PPP2CA, PPP3CB, PRKD1, PSAT1, PSMB5, PSPH, RAB28, RABGEF1, RAI14, RCHY1, REEP5, RHOQ, RILPL1, RNF11, RNF115, RNF214, RNF217, RPS20, RPS25, RTN3, S100A16,
SCARB1, SCARB2, SCD, SDF2, SEC24A, SEC24D, SELENOS, SF3B1, SGK1, SGPP1, SIN3B, SKP1, SLC25A5, SLC4A1AP, SLC7A6OS, SMG9, SMIM19, SMIM7, SOCS5, SPAST, SPCS2, SPCS3, SPOPL, SRP72, SSR2,
SSR3, ST3GAL5, TARS1, TDG, THBS1, TK2, TLCD5, TMA7, TMBIM1, TMED10, TMED9, TMEM160, TMEM163, TMEM185B, TMEM192, TMEM41B, TMX1, TOMM20, TPD52L1, TRABD2B, TRAPPC11, TRIM2, TRIM37, TRMT11, TSPO,
TSR2, TTC13, TTC39A, UAP1, UBA1, UFC1, UFSP2, USO1, UTP4, VDAC3, VNN1, VPS4A, VSIG10, WASF1, WDR45, WIPI2, WWC2, XBP1, XPNPEP1, YARS1, ZBTB22, ZC3H14, ZFR, ZNF22, ZNF655

Gene set: PIK3CA_knockdown_182_GSE46869
Study: GSE46869
